Gene list: CPC018 NPC 24H-gitoxigenin-10.0
Species: Homo sapiens
Database: Enrichr library LINCS L1000 Chem Pert
Set type: genes differentially expressed after treatment with a drug or compound
Resource: https://clue.io/

Up-regulated or higher (105):
- IMPG1 (interphotoreceptor matrix proteoglycan 1)
- ATP2C1 (ATPase secretory pathway Ca2+ transporting 1)
- ANP32E (acidic nuclear phosphoprotein 32 family member E)
- CIAPIN1 (cytokine induced apoptosis inhibitor 1)
- AGK (acylglycerol kinase)
- ARIH1 (ariadne RBR E3 ubiquitin protein ligase 1)
- SLC25A46 (solute carrier family 25 member 46)
- CCND3 (cyclin D3)
- BTN3A3 (butyrophilin subfamily 3 member A3)
- RRP8 (ribosomal RNA processing 8)
- EIF6 (eukaryotic translation initiation factor 6)
- PAX8 (paired box 8)
- CDADC1 (cytidine and dCMP deaminase domain containing 1)
- COL4A3 (collagen type IV alpha 3 chain)
- BBIP1 (BBSome interacting protein 1)
- EIF5B (eukaryotic translation initiation factor 5B)
- ALDH6A1 (aldehyde dehydrogenase 6 family member A1)
- FKBP14 (FKBP prolyl isomerase 14)
- P4HA2 (prolyl 4-hydroxylase subunit alpha 2)
- TSC22D3 (TSC22 domain family member 3)
- DAP (death associated protein)
- BMP10 (bone morphogenetic protein 10)
- DRAM1 (DNA damage regulated autophagy modulator 1)
- UBQLN2 (ubiquilin 2)
- FRZB (frizzled related protein)
- KCNMA1 (potassium calcium-activated channel subfamily M alpha 1)
- CCR3 (C-C motif chemokine receptor 3)
- NR0B1 (nuclear receptor subfamily 0 group B member 1)
- TFCP2 (transcription factor CP2)
- C1orf35 (chromosome 1 open reading frame 35)
- FTSJ1 (FtsJ RNA 2'-O-methyltransferase 1)
- XK (X-linked Kx blood group antigen, Kell and VPS13A binding protein)
- UTP25 (UTP25 small subunit processome component)
- CLOCK (clock circadian regulator)
- CDC42EP1 (CDC42 effector protein 1)
- SMC1A (structural maintenance of chromosomes 1A)
- UBE2C (ubiquitin conjugating enzyme E2 C)
- GPAA1 (glycosylphosphatidylinositol anchor attachment 1)
- CCDC30 (coiled-coil domain containing 30)
- TAF6 (TATA-box binding protein associated factor 6)
- HCG4B (HLA complex group 4B)
- CDHR1 (cadherin related family member 1)
- CHRNA4 (cholinergic receptor nicotinic alpha 4 subunit)
- CAPG (capping actin protein, gelsolin like)
- TDRD3 (tudor domain containing 3)
- CACNB2 (calcium voltage-gated channel auxiliary subunit beta 2)
- ERLIN1 (ER lipid raft associated 1)
- ACO2 (aconitase 2)
- FHL1 (four and a half LIM domains 1)
- NR0B2 (nuclear receptor subfamily 0 group B member 2)
- ITGBL1 (integrin subunit beta like 1)
- HNRNPF (heterogeneous nuclear ribonucleoprotein F)
- CLCNKB (chloride voltage-gated channel Kb)
- DKK3 (dickkopf Wnt signaling pathway inhibitor 3)
- CREB3L1 (cAMP responsive element binding protein 3 like 1)
- ERG (ETS transcription factor ERG)
- CNTNAP2 (contactin associated protein 2)
- APBA1 (amyloid beta precursor protein binding family A member 1)
- SYNGR3 (synaptogyrin 3)
- TBC1D1 (TBC1 domain family member 1)
- NPR2 (natriuretic peptide receptor 2)
- PIGB (phosphatidylinositol glycan anchor biosynthesis class B)
- LPAR2 (lysophosphatidic acid receptor 2)
- CORO1A (coronin 1A)
- APPBP2 (amyloid beta precursor protein binding protein 2)
- CCNF (cyclin F)
- IFNA14 (interferon alpha 14)
- ATP2B1 (ATPase plasma membrane Ca2+ transporting 1)
- CLDN15 (claudin 15)
- ABCA1 (ATP binding cassette subfamily A member 1)
- CTRB2 (chymotrypsinogen B2)
- FGA (fibrinogen alpha chain)
- EPOR (erythropoietin receptor)
- C1orf54 (chromosome 1 open reading frame 54)
- CTBP2 (C-terminal binding protein 2)
- FGF5 (fibroblast growth factor 5)
- ANXA11 (annexin A11)
- ITPR1 (inositol 1,4,5-trisphosphate receptor type 1)
- SH3BP5 (SH3 domain binding protein 5)
- CMC2 (C-X9-C motif containing 2)
- GYS1 (glycogen synthase 1)
- KCNS3 (potassium voltage-gated channel modifier subfamily S member 3)
- DTL (denticleless E3 ubiquitin protein ligase adapter)
- ADAM17 (ADAM metallopeptidase domain 17)
- IFNA2 (interferon alpha 2)
- NPAS2 (neuronal PAS domain protein 2)
- SLC14A2 (solute carrier family 14 member 2)
- CLN3 (CLN3 lysosomal/endosomal transmembrane protein, battenin)
- PSORS1C2 (psoriasis susceptibility 1 candidate 2)
- CYP51A1 (cytochrome P450 family 51 subfamily A member 1)
- LAP3 (leucine aminopeptidase 3)
- SERPINA6 (serpin family A member 6)
- AOX1 (aldehyde oxidase 1)
- HTR5A (5-hydroxytryptamine receptor 5A)
- NPAT (nuclear protein, coactivator of histone transcription)
- RNMT (RNA guanine-7 methyltransferase)
- NPR1 (natriuretic peptide receptor 1)
- ENDOU (endonuclease, poly(U) specific)
- SPTAN1 (spectrin alpha, non-erythrocytic 1)
- CYP1A2 (cytochrome P450 family 1 subfamily A member 2)
- F3 (coagulation factor III, tissue factor)
- NUDT9 (nudix hydrolase 9)
- MTCL1 (microtubule crosslinking factor 1)
- DMWD (DM1 locus, WD repeat containing)
- PTK2B (protein tyrosine kinase 2 beta)

Down-regulated or lower (74):
ABCE1, ADAR, ADGRE3, AKR1C1, AMD1, ANXA11, AQP4, ARHGAP26, ATG12, ATP2B4, ATP6V1A, BICD1, BID, CALCRL, CALM3, CDC25A, CDH6, CENPC, CIAO3, COL4A3, COL8A1, COPS2, CRK, CRYBB1, DCAF11,
DDX27, DHRS2, DNAJC4, DOCK9, EML3, EPHX2, ERBB2, FAM222B, FAS, FIS1, FOXO1, GABPB1-IT1, GFPT1, GPD2, GPNMB, GYG2, H2BC8, HFE, HHEX, HNRNPL, HSPA13, IGFBP1, IGL, ITPR1, KIAA0319L,
LILRA6, NR2F6, NRIP1, PRB1, PRDX3, PSMC6, PTGER4, PVRIG, RETREG2, RPL39L, RPS6KA1, SIRT5, USP7, ZNF395, ZNF586, ZNF821, ZNF83, ZNF862, ZSCAN18, ZSCAN2, ZSCAN5A, ZSWIM1, ZWILCH, ZWINT
